Gene set: CPC003 HCC515 24H-podofilox-10.0
Species: Homo sapiens
Database: Enrichr library LINCS L1000 Chem Pert
Set type: genes differentially expressed after treatment with a drug or compound
Resource: https://clue.io/

Up-regulated or higher (55):
- AAGAB (alpha and gamma adaptin binding protein)
- ABCB6 (ATP binding cassette subfamily B member 6 (LAN blood group))
- ACTL7A (actin like 7A)
- ALG12 (ALG12 alpha-1,6-mannosyltransferase)
- ANKRA2 (ankyrin repeat family A member 2)
- APMAP (adipocyte plasma membrane associated protein)
- BET1 (Bet1 golgi vesicular membrane trafficking protein)
- C1QB (complement C1q B chain)
- CAP1 (cyclase associated actin cytoskeleton regulatory protein 1)
- CCND2 (cyclin D2)
- CDKN3 (cyclin dependent kinase inhibitor 3)
- CEP76 (centrosomal protein 76)
- CHD5 (chromodomain helicase DNA binding protein 5)
- COL4A3 (collagen type IV alpha 3 chain)
- COPS7B (COP9 signalosome subunit 7B)
- CPD (carboxypeptidase D)
- CRTAP (cartilage associated protein)
- CYBB (cytochrome b-245 beta chain)
- CYLD (CYLD lysine 63 deubiquitinase)
- CYP2E1 (cytochrome P450 family 2 subfamily E member 1)
- DCTD (dCMP deaminase)
- DSG2 (desmoglein 2)
- HMBS (hydroxymethylbilane synthase)
- HMX1 (H6 family homeobox 1)
- HNRNPH2 (heterogeneous nuclear ribonucleoprotein H2)
- HTR5A (5-hydroxytryptamine receptor 5A)
- IGHM (immunoglobulin heavy constant mu)
- IL6ST (interleukin 6 cytokine family signal transducer)
- INF2 (inverted formin 2)
- INTS9 (integrator complex subunit 9)
- ITGA4 (integrin subunit alpha 4)
- JPT2 (Jupiter microtubule associated homolog 2)
- KCNA3 (potassium voltage-gated channel subfamily A member 3)
- KLHL9 (kelch like family member 9)
- NCR1 (natural cytotoxicity triggering receptor 1)
- NEMP1 (nuclear envelope integral membrane protein 1)
- OSBPL7 (oxysterol binding protein like 7)
- PDS5A (PDS5 cohesin associated factor A)
- POLR2I (RNA polymerase II subunit I)
- PRAF2 (PRA1 domain family member 2)
- PTPN21 (protein tyrosine phosphatase non-receptor type 21)
- RAD23A (RAD23 nucleotide excision repair protein A)
- SFRP1 (secreted frizzled related protein 1)
- SH3BP5 (SH3 domain binding protein 5)
- TAFAZZIN (tafazzin, phospholipid-lysophospholipid transacylase)
- TANK (TRAF family member associated NFKB activator)
- TAOK1 (TAO kinase 1)
- TBC1D1 (TBC1 domain family member 1)
- TCEAL4 (transcription elongation factor A like 4)
- TGFBR2 (transforming growth factor beta receptor 2)
- TJAP1 (tight junction associated protein 1)
- TM9SF2 (transmembrane 9 superfamily member 2)
- TMEM230 (transmembrane protein 230)
- VIPAS39 (VPS33B interacting protein, apical-basolateral polarity regulator, spe-39 homolog)
- YME1L1 (YME1 like 1 ATPase)

Down-regulated or lower (61):
CREBBP ESRP2 BBX HEATR1 NFX1 COCH BLNK RETREG2 DCAF15 NR3C1 ACSBG1 CASP10 ARHGEF6 NMT1 NR0B1 CLN3 FZD2 GLRX ARID5B FMO2 CASKIN2 HESX1 BLOC1S1 ACKR4 CSNK2A1
ATP2B3 BCLAF1 BSPRY ZSCAN12 NR0B2 GREM2 ZP2 OPLAH CA7 ADCK2 EIF3H PDE4DIP GNA15 ADCY2 POLR1HASP PHC1 ZPBP ARHGAP33 NREP BRAP AKTIP HBB BARX1 CSPG4 KDELR2
DCAF13 CSGALNACT2 BLK CREBZF BCL2 HNRNPL ZNF839 ARTN GM2A RRN3 DPT
